Erlotinib_NCI-H661
Homo sapiens, Harmonizome dataset Tahoe Therapeutics Tahoe 100M Perturbation Atlas

Erlotinib perturbation in NCI-H661 cell line (Tahoe Therapeutics)

Set type: drug perturbation
Association: gene-drug perturbation associations by differential expression of gene following drug perturbation
Measurement: gene expression by RNA-seq

Increased expression (100):
- KMT2C (lysine methyltransferase 2C)
- ZNF292 (zinc finger protein 292)
- SPAG9 (sperm associated antigen 9)
- WDR43 (WD repeat domain 43)
- AKAP9 (A-kinase anchoring protein 9)
- MIER1 (MIER1 transcriptional regulator)
- TTC28 (tetratricopeptide repeat domain 28)
- GPBP1 (GC-rich promoter binding protein 1)
- CBX3 (chromobox 3)
- SLK (STE20 like kinase)
- MSN (moesin)
- TRIO (trio Rho guanine nucleotide exchange factor)
- KDM6A (lysine demethylase 6A)
- CFL2 (cofilin 2)
- MB21D2 (Mab-21 domain containing 2)
- BZW1 (basic leucine zipper and W2 domains 1)
- APLP2 (amyloid beta precursor like protein 2)
- EIF3A (eukaryotic translation initiation factor 3 subunit A)
- IL6ST (interleukin 6 cytokine family signal transducer)
- NCKAP1 (NCK associated protein 1)
- AHCTF1 (AT-hook containing transcription factor 1)
- PNN (pinin, desmosome associated protein)
- U2SURP (U2 snRNP associated SURP domain containing)
- ZC3HAV1 (zinc finger CCCH-type containing, antiviral 1)
- MYO10 (myosin X)
- MAP4K4 (mitogen-activated protein kinase kinase kinase kinase 4)
- CPNE8 (copine 8)
- FOXG1 (forkhead box G1)
- MGAT5 (alpha-1,6-mannosylglycoprotein 6-beta-N-acetylglucosaminyltransferase)
- TCEA1 (transcription elongation factor A1)
- PAIP1 (poly(A) binding protein interacting protein 1)
- EIF3E (eukaryotic translation initiation factor 3 subunit E)
- NLGN1 (neuroligin 1)
- ATP11B (ATPase phospholipid transporting 11B (putative))
- PPP4R1 (protein phosphatase 4 regulatory subunit 1)
- PLEKHB2 (pleckstrin homology domain containing B2)
- ANKS1A (ankyrin repeat and sterile alpha motif domain containing 1A)
- ZDHHC20 (zDHHC palmitoyltransferase 20)
- PDIA6 (protein disulfide isomerase family A member 6)
- SEC63 (SEC63 protein translocation regulator)
- CAPZA2 (capping actin protein of muscle Z-line subunit alpha 2)
- SERINC1 (serine incorporator 1)
- POTEF (POTE ankyrin domain family member F)
- NBAS (NBAS subunit of NRZ tethering complex)
- LUC7L3 (LUC7 like 3 pre-mRNA splicing factor)
- DMXL1 (Dmx like 1)
- FBXO11 (F-box protein 11)
- TBK1 (TANK binding kinase 1)
- PTPN13 (protein tyrosine phosphatase non-receptor type 13)
- CLINT1 (clathrin interactor 1)
- TRPC4 (transient receptor potential cation channel subfamily C member 4)
- PSAT1 (phosphoserine aminotransferase 1)
- DNAJC10 (DnaJ heat shock protein family (Hsp40) member C10)
- PRPF40A (pre-mRNA processing factor 40A)
- TARS1 (threonyl-tRNA synthetase 1)
- CMSS1 (cms1 ribosomal small subunit homolog)
- TMEM120B (transmembrane protein 120B)
- LEPROTL1 (leptin receptor overlapping transcript like 1)
- AUP1 (AUP1 lipid droplet regulating VLDL assembly factor)
- SIN3A (SIN3 transcription regulator family member A)
- UBE3A (ubiquitin protein ligase E3A)
- HERC5 (HECT and RLD domain containing E3 ubiquitin protein ligase 5)
- SENP5 (SUMO specific peptidase 5)
- NUP54 (nucleoporin 54)
- PICALM (phosphatidylinositol binding clathrin assembly protein)
- SLC25A13 (solute carrier family 25 member 13)
- EEF1G (eukaryotic translation elongation factor 1 gamma)
- SREK1 (splicing regulatory glutamic acid and lysine rich protein 1)
- THOC1 (THO complex subunit 1)
- STT3A (STT3 oligosaccharyltransferase complex catalytic subunit A)
- MYL9 (myosin light chain 9)
- GMFB (glia maturation factor beta)
- ZC3H12B (zinc finger CCCH-type containing 12B)
- BIRC3 (baculoviral IAP repeat containing 3)
- CNIH1 (cornichon family member 1)
- ANGPT1 (angiopoietin 1)
- BIRC2 (baculoviral IAP repeat containing 2)
- TMEM135 (transmembrane protein 135)
- HNRNPH3 (heterogeneous nuclear ribonucleoprotein H3)
- VMP1 (vacuole membrane protein 1)
- GAP43 (growth associated protein 43)
- CERS6 (ceramide synthase 6)
- IFIH1 (interferon induced with helicase C domain 1)
- YWHAG (tyrosine 3-monooxygenase/tryptophan 5-monooxygenase activation protein gamma)
- PDS5B (PDS5 cohesin associated factor B)
- SRPK2 (SRSF protein kinase 2)
- SFXN1 (sideroflexin 1)
- UGCG (UDP-glucose ceramide glucosyltransferase)
- LAMP2 (lysosome associated membrane protein 2)
- AKT3 (AKT serine/threonine kinase 3)
- SUMO1 (small ubiquitin like modifier 1)
- AFAP1 (actin filament associated protein 1)
- CPAP (centrosome assembly and centriole elongation protein)
- TMEM106B (transmembrane protein 106B)
- ZDBF2 (zinc finger DBF-type containing 2)
- PNISR (PNN interacting serine and arginine rich protein)
- HADHA (hydroxyacyl-CoA dehydrogenase trifunctional multienzyme complex subunit alpha)
- RAB18 (RAB18, member RAS oncogene family)
- FEM1C (fem-1 homolog C)
- PALS1 (protein associated with LIN7 1, MAGUK p55 family member)

Decreased expression (100):
- COL11A1 (collagen type XI alpha 1 chain)
- VIM (vimentin)
- CDH6 (cadherin 6)
- PTMA (prothymosin alpha)
- GAPDH (glyceraldehyde-3-phosphate dehydrogenase)
- CDH10 (cadherin 10)
- HSP90B1 (heat shock protein 90 beta family member 1)
- HSPA5 (heat shock protein family A (Hsp70) member 5)
- COL5A2 (collagen type V alpha 2 chain)
- TMSB10 (thymosin beta 10)
- ACTG1 (actin gamma 1)
- HSP90AA1 (heat shock protein 90 alpha family class A member 1)
- RPS16 (ribosomal protein S16)
- ERBB4 (erb-b2 receptor tyrosine kinase 4)
- NUCKS1 (nuclear casein kinase and cyclin dependent kinase substrate 1)
- ADGRL2 (adhesion G protein-coupled receptor L2)
- PCDH9 (protocadherin 9)
- PCLO (piccolo presynaptic cytomatrix protein)
- PABPC1 (poly(A) binding protein cytoplasmic 1)
- RPS8 (ribosomal protein S8)
- GNAS (GNAS complex locus)
- RBMS3 (RNA binding motif single stranded interacting protein 3)
- RPLP1 (ribosomal protein lateral stalk subunit P1)
- COL3A1 (collagen type III alpha 1 chain)
- MKI67 (marker of proliferation Ki-67)
- HNRNPH1 (heterogeneous nuclear ribonucleoprotein H1)
- CALR (calreticulin)
- HNRNPU (heterogeneous nuclear ribonucleoprotein U)
- CADM2 (cell adhesion molecule 2)
- WSB1 (WD repeat and SOCS box containing 1)
- YWHAZ (tyrosine 3-monooxygenase/tryptophan 5-monooxygenase activation protein zeta)
- TPT1 (tumor protein, translationally-controlled 1)
- MARCKS (myristoylated alanine rich protein kinase C substrate)
- TPR (translocated promoter region, nuclear basket protein)
- MYL12B (myosin light chain 12B)
- PEG10 (paternally expressed 10)
- RPL35A (ribosomal protein L35a)
- ROBO1 (roundabout guidance receptor 1)
- HS3ST5 (heparan sulfate-glucosamine 3-sulfotransferase 5)
- CDH19 (cadherin 19)
- FOXP2 (forkhead box P2)
- IMMP2L (inner mitochondrial membrane peptidase subunit 2)
- BACH2 (BACH transcriptional regulator 2)
- MEIS2 (Meis homeobox 2)
- TENM3 (teneurin transmembrane protein 3)
- BMPR2 (bone morphogenetic protein receptor type 2)
- HMGB1 (high mobility group box 1)
- AHNAK (AHNAK nucleoprotein)
- RPL11 (ribosomal protein L11)
- ACTN4 (actinin alpha 4)
- RPL19 (ribosomal protein L19)
- TMSB4X (thymosin beta 4 X-linked)
- RPL31 (ribosomal protein L31)
- HDAC9 (histone deacetylase 9)
- YWHAB (tyrosine 3-monooxygenase/tryptophan 5-monooxygenase activation protein beta)
- SMCHD1 (structural maintenance of chromosomes flexible hinge domain containing 1)
- PHIP (PHIP subunit of CUL4-Ring ligase complex)
- POLR2A (RNA polymerase II subunit A)
- FBL (fibrillarin rRNA 2'-O-methyltransferase)
- GNB1 (G protein subunit beta 1)
- MAP1LC3B (microtubule associated protein 1 light chain 3 beta)
- ANXA2 (annexin A2)
- LOC102724023 (glutamine amidotransferase class 1 domain containing 3B)
- DPYD (dihydropyrimidine dehydrogenase)
- TRPS1 (transcriptional repressor GATA binding 1)
- ITGAV (integrin subunit alpha V)
- PLPP1 (phospholipid phosphatase 1)
- RPS6 (ribosomal protein S6)
- DEK (DEK proto-oncogene)
- RBM39 (RNA binding motif protein 39)
- RPS24 (ribosomal protein S24)
- HNRNPUL1 (heterogeneous nuclear ribonucleoprotein U like 1)
- BAZ1A (bromodomain adjacent to zinc finger domain 1A)
- SRP72 (signal recognition particle 72)
- STAG2 (STAG2 cohesin complex component)
- THBS1 (thrombospondin 1)
- ZFAND3 (zinc finger AN1-type containing 3)
- RLF (RLF zinc finger)
- RPS19 (ribosomal protein S19)
- LDHA (lactate dehydrogenase A)
- PDIA3 (protein disulfide isomerase family A member 3)
- HSPB1 (heat shock protein family B (small) member 1)
- FTL (ferritin light chain)
- RFPL4B (ret finger protein like 4B)
- TFRC (transferrin receptor)
- BPTF (bromodomain PHD finger transcription factor)
- PTGES3 (prostaglandin E synthase 3)
- RPS25 (ribosomal protein S25)
- ASH1L (ASH1 like histone lysine methyltransferase)
- GPC3 (glypican 3)
- CHD1 (chromodomain helicase DNA binding protein 1)
- PAFAH1B1 (platelet activating factor acetylhydrolase 1b regulatory subunit 1)
- SF3B2 (splicing factor 3b subunit 2)
- NIPBL (NIPBL cohesin loading factor)
- ITGB1 (integrin subunit beta 1)
- PRTG (protogenin)
- CNRIP1 (cannabinoid receptor interacting protein 1)
- RERE (arginine-glutamic acid dipeptide repeats)
- IRF2BP2 (interferon regulatory factor 2 binding protein 2)
- RBM25 (RNA binding motif protein 25)
